Organism: Homo sapiens
Source: BioGRID ORCS
Library: Human CRISPR Library v.1.1 (CRISPRn, knockout, Cas9)
Format: Pool, negative selection
Genes scored: 17995
Analysis: BAGEL
Hit criterion: Score.1 (Bayes Factor) > 0.0
Study: Behan FM (2019), PMID 30971826

Hits (1613):
RPS11, RPL6, RPL37A, RPL36A, RPL34, RPL32, RPL3, RPL27A, RPL26, RPL23, RPL21, RPL19, RPL18A, RPL15, RPL13, RPL10A, RPA3, RGPD6, RAN, PSMD6, PSMB6, PSMB3, PSMA6, PSMA2, PRPF38A,
PRMT1, PPIAL4G, POLR3B, POLR2A, POLD1, PKMYT1, PHB2, NSL1, NSF, NPM1, NPIPA5, NOP56, SNU13, CIAO3, MED6, MAD2L1, LSM5, LSM3, LCE1E, KIF23, KIF11, IMP3, H2BC15, H2BC7, GMPPB,
GINS1, GET4, FAM86B1, ERH, EIF4A3, EIF1AX, EIF1, DTL, DNAJC9, DKC1, DBR1, DAD1, CPSF3, COPB2, COPB1, CLP1, CDC27, CCNK, SPOUT1, BCL2L2-PABPN1, AURKB, ATP6V1A, ATP6V0C, ARL2, ALG2,
ALG1L1P, ALG1, ACTR10, YRDC, YARS1, XRCC6, WEE1, WDR43, WDR33, UBL5, UBA52, POLR1F, TUBB, TUBA1B, TOP2A, TBC1D3F, SRP54, SNRPG, SNRPF, SNRPE, SNRPD3, SNRPA1, SMU1, SF3B5, SF3B6,
SF3A3, SF1, SEC61A1, SBDS, SART3, SARS1, SACM1L, RRM1, RPSA, RPS7, RPS4X, RPS3, RPS28, RPS27A, RPS21, RPS19, RPS18, RPS16, RPS15A, RPS12, CCT8, RPS15, RPL12, VPS25, RRN3,
TIMM9, PPWD1, RSL24D1, RPS20, PUF60, OGT, DARS1, ZBTB35, GMPS, DTYMK, SRSF3, RINT1, RPL5, THOC2, RPLP1, RPL36, PSMD2, POLR2B, SRSF7, TRAPPC3, RPS23, HMGCS1, CDC7, PAFAH1B1, ABCE1,
RPL17, FAU, PRPF19, ESPL1, POP5, PCYT1A, RSL1D1, RPP25L, SKIC8, ORC6, CHMP4B, RBMX, RPS8, HEATR1, RPF2, GINS2, GTPBP4, SS18L2, WDR75, RPL8, RPA1, EFTUD2, EEF2, UBE2I, RPP38,
NOP58, LAS1L, CSE1L, TRMT112, BIRC5, RPL7, PSMC4, PCNA, NUTF2, PRELID1, SNRPD1, ERCC3, GGPS1, ATP6V0D1, VPS28, POLR3A, MAT2A, CKAP5, RPS5, TUBG1, SF3B3, PSMD11, PHB1, LSM7, POLR2C,
PSMC1, XAB2, RPA2, DDX49, POLR2G, ANAPC1, RPL23A, SUPT16H, MCM7, ISCU, RUVBL2, NCBP2, SOD1, SMC4, DHDDS, LSM2, CCND1, ANAPC10, IPO11, CDC42, SPC25, CDK1, PSMG4, SEC13, MARS1,
ACTR2, CHMP2A, MAK16, GET3, DDX56, RAD51C, DYNC1I2, CDC16, RBM14, PSMC3, VCP, CHEK1, HNRNPL, RAC1, TCP1, EIF3B, HNRNPK, DDX54, PRELID3B, LARS1, CINP, SRP19, NPLOC4, TOP3A, TERF1,
PSMA7, NCBP1, PRPF31, GPN2, KIF18A, NIFK, RPL11, SPC24, ECD, FCF1, IGBP1, WDHD1, GSPT1, TICRR, RBM17, GINS4, PFDN6, QARS1, CARS1, COPS5, NUBP1, RPL24, SETD1A, C19orf53, SNW1,
SDHC, KIN, ARMC7, KANSL2, RHEB, PAK1IP1, DHX37, GNL3, EIF6, CSNK1A1, MED11, CDT1, PLK1, PPIL2, NAT10, ACTL6A, ATP6V1B2, SCD, KRR1, RANGAP1, EIF3A, DDX21, MCM2, TOPBP1, TRA2B,
SUPT6H, PAM16, RFC5, PTPN11, AARS1, RCC1, EIF2B4, NOPCHAP1, NIP7, UTP15, POLR2F, UBTF, RBBP5, OSGEP, HAUS4, MDN1, WDR18, LTO1, EIF2B2, GABPA, CRNKL1, PARD3, PRPF4, PSMA3, RAD51,
MED28, TSLIG1, CDK9, PSMD12, POLA2, PKN2, INTS9, KAT8, DDOST, NARS1, TRIAP1, NCAPG, CFLAR, CTCF, RPS14, ARCN1, U2AF1, INTS11, RPLP0, MCM3AP, PSMC6, PLK4, LUC7L3, MED20, SRSF1,
BUB3, CPSF2, TXNL4B, USP5, TONSL, PSMB5, CDC23, SRBD1, NRDE2, SRSF2, EFL1, TRAPPC2, PSMB2, RPL13A, MED31, ATR, COPS2, GTF2B, TBCB, SMC6, TRNT1, DYNLRB1, ATP6V1E1, CCT6A, NRF1,
RRS1, CDC45, RBBP6, SEC61G, RIOK1, NEDD1, TSR2, UFD1, EIF3D, PMF1, RFC4, POLR1H, RPL38, RAMAC, CNOT3, BRF2, LYRM4, GPKOW, RPP21, CDC20, H2BC3, SCAP, SSU72, PSMA1, INTS2,
RNF20, RTF2, NOL9, RPLP2, TUBA1C, ABT1, SSRP1, LSM4, BUD23, KARS1, EIF3F, EXOSC6, WDR48, DDX47, POLR2H, VCY, RPL29, EIF2S3, CDC5L, XRN2, SPDL1, ELL, RBM25, TRAPPC1, MED4,
CCT3, SRPRA, FERMT2, COPZ1, TAF6, DUT, ADSL, PPP4C, RPP14, CDK11A, NAPG, PSMA5, POLR2D, TRAPPC8, PDCD11, MFN2, PWP2, NUP155, PSMB4, CENPW, NUP160, PSMG3, AKIRIN2, UTP25, COPS6,
IMPDH2, ALYREF, RBX1, PRC1, SNAP23, SPCS3, TUBGCP4, RPS6, PARD6B, EXOSC2, SNRNP25, AAMP, RPL30, METTL16, NEDD8, RPL7L1, DAXX, CTDP1, SUPT5H, USP7, BMS1, NAA38, ZNHIT2, TAF1, PSMB7,
RIOK2, FARSB, MTREX, PGGT1B, NUF2, RPS24, RCL1, PRAMEF6, TIMM10, CENPM, YJU2, NOL6, NUDC, ZPR1, NOP16, DONSON, NOB1, H2AC14, U2SURP, PTPN23, NUCLEOLIN, RPL14, CDH2, PPIA, MPHOSPH10,
SKP1, COPA, MED27, VARS1, RBBP4, RPL18, RAD1, NUS1, TMED10, POP4, FIP1L1, TTC1, SLC25A3, PHAX, CWC22, SNRPD2, UPF2, MFAP1, HCFC1, UTP20, HDAC3, UTP6, ZBTB11, YBX1, POLR3K,
DNAJC8, SLC35B1, KRTAP5-10, EIF2B3, NUDT21, SDE2, GABPB1, SNAPC1, RPL22, MCM6, TUT1, RABGGTB, ISG20L2, SNRNP200, PSMD3, DMAP1, BYSL, UBB, ICE1, DDX6, CIP2A, SRSF11, WARS1, RUVBL1, PPP1CB,
POLR1C, FARSA, DDX10, TXNL4A, USP17L5, WDR3, SF3B4, COG7, TSR1, TMA7, RPP30, NCAPH2, USP39, MAD2L1BP, KPNB1, RPS13, CSTF3, PGAM4, UNC50, LSG1, TOP1, NSA2, NGDN, TAF1B, HAUS3,
KRTAP9-4, GTF2E1, EEF1B2, RPL4, SMC5, SAP30BP, TARS1, NKAP, PSMD4, NAA50, EXOSC7, RPS9, H2BC9, RIC1, POLR2L, PRPF38B, POLD2, DHX15, TOMM22, EXOSC3, UBE2D3, POP7, FBXO5, SCFD1, WDR46,
SIN3A, MCM5, NOC2L, SNAPC3, HNRNPU, COX20, EIF5, EIF3I, PNN, NPAT, XRCC5, MDM4, TFIP11, BRIX1, PPP2R1A, THOC3, NAPA, MED18, DIMT1, GTF3C2, NUDT4, ALDOA, CIAPIN1, GNL3L, TIMELESS,
AFG3L2, RRM2, GRB2, CCT7, PRPF8, UTP11, TSEN2, COG1, RPL31, TSG101, GRPEL1, CHCHD4, SENP6, TNPO3, WDR12, CDC123, BRF1, SF3A1, RBMXL1, BCAS2, DSCR4, CDC73, EXOSC9, THOC7, PES1,
WDR82, CCNA2, COPE, PNO1, EXOC5, RPL35, WDR25, INTS4, LIN52, UBA2, UPF1, TP53RK, APEX2, TTC27, TBCA, IER3IP1, PABPN1, ZNG1A, GFPT1, PPP1R7, ARPC4, SYF2, MTBP, RPL27, CHERP,
ALG11, PFDN2, SDAD1, COG8, HAUS5, PLGLB2, AQR, ARF4, POLR2I, ILF2, AFG2B, PAF1, BTBD7, RACK1, WDR73, EIF3CL, CTNNBL1, PSMD14, ATP5MG, DHX8, PCID2, EIF4A1, DCTN3, NOL10, WDR70,
CRCP, DCLRE1B, RNGTT, SMC3, RBBP8, CIAO2B, PRPF40A, PPP1R12A, SKA1, CENPK, CENPN, DR1, DSN1, RHOQ, POLD3, SYS1, U2AF2, UFC1, MYC, SAMM50, POLR1B, PPP1R8, PCBP2, LCE2A, EIF2S2,
ATRIP, CCDC59, POLR2E, DNAJC17, H2BC4, NCAPG2, TRIM49D1, SAE1, DDX27, SF3A2, CDC26, MAGOH, PCF11, HSPA8, DYNC1H1, ATP6V1C1, GPN1, YKT6, EIF4G1, SGO1, NOP14, ZCCHC9, CDC37, ATP6V1G1, RPAP1,
SHQ1, HMGCR, POLR3F, GTF2A2, PGM3, RRP1, HNRNPC, TUBGCP3, ELOB, NAA20, SRRT, RMP64, NUP85, MRPL34, EWSR1, GOLGA6A, SNAPC2, TFDP1, YAE1, SASS6, SPCS2, DDB1, EIF2S1, SMC1A, CHMP6,
YY1, COG6, SRCAP, STX18, NSMCE3, CEBPZ, SNRPB, TINF2, MRGBP, USP37, MED29, CLNS1A, PCBP1, BUD13, PPA1, EEF1A1, TOMM40, EIF5A, PSMD13, BCCIP, GPS1, XRCC3, DDX59, TBCD, RMP24,
RRP9, ANAPC4, NOM1, ADSS2, H2AC16, GARS1, EXOSC4, PSMD7, NVL, SNRNP27, LDHA, PRR13, RFT1, CDC6, UBA1, MMS19, DHX16, ESF1, RFC3, EIF3C, POLR3C, KANSL3, SNRNP70, LCE1A, NMD3,
OGDH, NCAPD3, SMNDC1, DPAGT1, UBE2C, RPL35A, ATP1A1, RBM8A, GGTLC2, POMP, SRRM1, CENPE, NHLRC2, NOP10, PPP1R11, CHMP5, PLRG1, RNF113A, NOL7, ATP6V1H, DHFR2, AFG2A, KRTAP5-6, KRTAP21-1, ATP5F1C,
UBA5, DCTN5, SCYL1, ELAC2, TUBGCP6, ANAPC2, CCT5, EIF2B5, HUS1, GTF2A1, ATP5F1D, HSPE1, MZT1, DGCR8, SFPQ, KRTAP5-11, HAUS6, EIF5B, NUFIP1, EPRS1, CHAF1B, MCM4, HAUS7, SCGB1C1, RMI1,
SMARCE1, PPIL4, RPS10, MASTL, GEN1, USP1, IFITM3, ATP6V1D, ARGLU1, NUP43, GRWD1, PSMA4, BUD31, RRP7A, CHMP7, SRPRB, TMA16, THOC1, EGFR, ERCC2, ITGAV, PDRG1, TXN, PRKCI, TUBGCP5,
SRP68, MTOR, FDX2, VPS52, PWP1, NDC80, SAP18, LTV1, INTS6, METAP2, DBF4, GUK1, GTF3C1, CENPC, FNTA, PGD, TMEM183A, CCT2, HAUS8, H2AC15, ATP6V1F, COPS8, MAX, VPS13D, WDR36,
VPS53, RPS2, NUP50, MYBBP1A, EXOSC5, TFRC, CCDC174, DDX24, TLK2, DUXA, POT1, TRAPPC5, PTBP1, NHP2, UBC, NSMCE2, TTK, HNF1B, THOC5, WDR77, DHFR, LETM1, POLR1E, SYMPK, NOL11,
ZBTB17, ABCB7, LAGE3, VRK1, KRTAP5-1, UXT, GOLT1B, CRIPTO, PDCD7, ESS2, SLU7, TRAPPC13, MCM3, ARPP19, HAUS2, EXOSC8, SON, MVK, MMS22L, THG1L, CDC50A, MRTO4, CMPK1, ZNHIT3, FBL,
NOLC1, F8A3, INTS7, EXOC3, COPS4, NUP214, UTP4, TAFAZZIN, SSX4, DCTN2, RAD17, AATF, PPM1D, SNAPC5, DLST, NLE1, RPL37, TARDBP, PRPF6, ELOC, RACGAP1, DNM1L, ORC1, CFAP298, TAF1C,
PSMD1, GTF2E2, DPH3, CIAO1, WDR5, URI1, USP10, PISD, RTF1, PIGY, MBTPS1, SRFBP1, PRMT5, CRKL, TRIM37, DDX18, RNPS1, POLR3E, PA2G4, ANKRD49, DDX52, HSBP1, SPRTN, OIP5, AK4,
USPL1, MCRS1, RGPD2, PSMC2, ZNF207, CWF19L2, SNF8, TMX2, NUP98, CDCA8, PSMB1, SUZ12, VCF2, RBM19, TMEM167A, SF3B2, RAE1, TEX10, NCAPH, SLC25A38, LCE2C, SKA2, ARPC2, HJURP, YIPF5,
BRCA1, PRP4K, LCE1F, RPN2, EBNA1BP2, ANAPC5, THAP1, INTS12, PFN1, RBMX2, KIF4A, EAF1, POLA1, MED21, FNBP4, TPI1, MEPCE, WAC, ORC3, ZNG1C, NOL12, GNL2, HAPSTR1, CACTIN, GOSR2,
CCNL1, XRN1, MED9, CRCT1, VEZF1, UTP23, C1D, TRIM49, DDX20, PMF1-BGLAP, PRIM1, ARIH1, UTP14A, MCPH1, FAM32A, KRTAP5-8, TIMM13, PRDM10, USP8, RPE, CAPZB, AK6, CCNH, ZNF574, GTF2H1,
BUB1, XAGE3, SRP14, TRAPPC11, LSM11, SRSF10, TIMM44, GTF3C4, VMP1, EGR2, MED30, PREB, USP36, IL9R, ILF3, ANAPC11, ZNF141, ABCF1, AK2, DHX38, SRF, ERCC6L, ELMO2, RPF1, HINFP,
TUBGCP2, PHF5A, ALG13, GABARAP, NUP205, MIS18BP1, TAF7, MPI, TRRAP, ERCC6-PGBD3, BRD4, PRPF18, CCDC12, GEMIN7, SOD2, IARS1, TIPIN, NDUFB3, RBM39, WTAP, GINS3, TRAIP, SEM1, RPP40, RPAP2,
SEC63, RPAP3, TTC4, POM121C, NSMCE4A, KRTAP9-6, FKBP1A, AURKA, PELP1, ICE2, RFC2, POLR2K, CENPI, CDCA5, HMGA1, PRAC1, TCOF1, CNOT1, TAF10, SSB, ARHGAP11A, ZNF492, SSX3, BRD2, EIF3J,
HUWE1, DDX11, ATF4, LLPH, HYPK, EXOSC10, RGP1, MCM10, LIMS4, CLSPN, TMEM258, DHX36, HTATSF1, ZNF285, SERBP1, TRMT5, CNOT7, RARS1, SMARCB1, INTS3, ZNF705D, CENPA, LSM6, VPS18, ACTR6,
BARD1, OSBP, ZNHIT6, SMS, CAMLG, SLC39A7, APIP, CHMP3, LCE2B, SRP9, 729574, TIMM22, TAF12, EIF4B, ZNF622, PTK2, EXOC1, XRCC2, H2AC12, CENPO, SLBP, GMNN, ING3, RAB6A, TPR,
MIX23, PDCD5, TIMM29, ZNF407, DDX46, MYSM1, ENY2, PSG2, RBM22, URB1, POLE2, INTS1, EIF3E, IDI1, H2AB1, ERVW-1, CCDC86, CENPQ, ACTG1, NAA10, EIF5AL1, BTF3, INCENP, DDX41, CENPT,
BET1, ZNF830, SPDYE1, SUGT1, YWHAZ, TRIP13, NUP133, SUDS3, MOB4, WNK1, PPP2R2A, UBE2M, TAF1A, SMARCAL1, FSAF1, H2AC17, LCE2D, LIN9, NFYC, PRDX1, CHORDC1, VCX2, TM9SF3, COG4, H2AJ,
SINHCAF, TSEN34, H2BC8, CUL2, YPEL5, NUBP2, KLF6, ZNF431, DEFB103B, IMP4, RNF8, AIRIM, VTI1B, GTF2F1, NUP153, SNRPC, RRP36, BAK1, H3C13, RUMY4, H2AB3, ZNF593, DPH1, GTF2H4, SNRNP40,
KRTAP9-2, NFYA, ATP6AP2, CYB561D2, DENR, DSTN, EXOC4, KRTAP4-11, CHAF1A, RNF168, AMD1, SMC2, CBX1, CKS2, ZNF212, AKR1B15, ELP4, KRTAP4-8, NUMA1, POLE3, DEXI, BANF1, RRP15, MBTPS2, GTF2H2C,
RFC1, NRBP1, MNAT1, ZNF335, POLR1A, MRPS21, KRT81, RPS19BP1, RTTN, ALG5, TAF2, RBSN, NAA15, USP17L10, SMARCA5, POLE, NOTCH2NLA, GOT2, PSME3, H2BC6, SVBP, ALG14, SEH1L, OPA1, GBF1,
POLR1D, IDH3A, PPP1R10, IMMT, ZC3H8, NAA25, NCAPD2, PTMS, TRMT6, MRPS10, POTEI, RFPL4A, GAGE12H, AMY1B, IPO7, CDC40, KANSL1, DSCC1, VPS50, PFDN5, HEATR3, UBE2H, BRAP, DNAJA1, BRAT1,
LCE3D, DROSHA, BNIP3, ARHGEF7, CXADR, UBE2N, TBL3, MRPL10, TOMM20, EXOC2, NPHP3, SLC9B1, SSX5, GEMIN2, PRPF39, BANP, LSM14A, FBXW11, ANAPC15, HEPN1, MT1E, TVP23C-CDRT4, SUMO2, RAD21, NBAS,
CXCL2, TUBG2, COX7C, STIL, ZMAT2, GTF3C3, ZFAND5, MED14, NT5DC1, H2BC13, FBLIM1, LIMS3, NDUFB9, NRDC, RNPC3, IGLON5, CEPT1, GEMIN8, NHERF4, CTAG1B, ZNF658, HARS1, CMC1, TGS1, ASH2L,
UBR4, STRADB, PRB4, SUCLA2, ARF1, KRTAP12-4, RALBP1, SEC16A, ATP5PO, THAP5, RNMT, BACC1, SLC25A5, GCSH, PPAN, ATP5PF, TAX1BP3, POTEJ, BTAF1, STK11, NSMCE1, CD3D, BNIP1, H3C14, CASTOR3P,
YWHAE, SUMO1, SEC61B, ITGB5, MIA2, FKBPL, CEP44, MCTS1, SSX2, RPS29, LGALS9, MPHOSPH6, ARHGEF5, DHX9, INO80, ZNF730, CMTR2, TPRKB, NDUFAB1, GGTLC1, TIMCC, EMC3, RFK, DAP, ARL4A,
AK3, MRE11, VCL, KRTAP19-6, SFSWAP, HYDIN, PPP4R2, SMG5, RHOA, PPM1G, PNISR, VPS37A, CPSF1, WDR7, H2BC11, NCKAP1, DNTTIP2, DICER1, ESCO2, BOP1, KRTAP5-3, WBP11, CAD, E4F1, PAPOLA,
PFDN1, SOX30, KRTAP10-9, POTEM, METTL15, CNTNAP3B, MMGT1, CSTF1, ATP5MC2, ZNF468, CDK7, NUP88, TAF8, H3-4, EXOC8, PTTG2, MARK2, GTF3C5, KRT8, FCGR1BP, VPS16, NDOR1, KCMF1, RANBP1, ACTR8,
HMGB3, GET1, ECT2, FEN1, TRAPPC2L, PGK1, ATRX, ATP5MGL, PRB1, POLR1G, VPS72, SMIM7, MDM2, EEF1G, IPO9, MRPL36, KCNJ9, RAB1B, DNAJC11, GAR1, NDC1, TIGD1, GEMIN6, ANKRD65, PTMA,
METTL14, ALG10B, MAGEA9B, KNL1, UQCR11, BPTF, HSPA5, FAM86C1P, AHCTF1, RABGGTA, WAPL, CACYBP, PIGC, TTF1, MCMBP, UBE2V1, H2AC7, H2AZ1, POU5F1, PIK3C3, CHCHD3, OCM2, ACTRT3, UBAP1, COG3,
NDUFAF2, ACTR1A, VPS35, RNASEK, MBIP, SEL1L, CIRSR, INTS5, SKA3, FBXO11, ITM2B, TM2D2, DRD5, ATP5PB, SUGP1, DOHH, KRTAP21-2, MTRF1L, TTI1, NFE2L3, C12orf75, EIF3M, NFYB, ACIN1, ATXN10,
TUBB8, PIK3R4, PDPK1, PNPT1, ENAH, FTSJ3, SLC25A41, CCT4, KRTAP19-7, ATP2A2, EMC1, UFM1, RANBP2

Screen: Cell-essential genes in 769-P
Genes with a Scaled Bayesian Factor (BF) greater than 0 were identified as fitness genes (hits) for this cell line in this CRISPR screen. The modified BAGEL analysis computed gene-level BFs by the sgRNAs by averaging them instead of summing them. A 5% FDR threshold was used.
Cells: 769-P (Cancer Cell Line)
Setup: Timecourse, 14 Days
Phenotype: cell proliferation
